Gene set: WB-4101
Species: Homo sapiens
Database: Harmonizome dataset LINCS L1000 CMAP Chemical Perturbation Consensus Signatures
Set type: small molecule perturbation
Association: gene-small molecule associations by differential expression of gene following small molecule perturbation
Measurement: gene expression by L1000 assay

Increased expression (230):
GCNT1, ITGA2B, ZNF133, DCTN2, CPSF4, KAT6A, ST7, SIDT2, GATAD1, MAVS, ASCC1, MON2, HOXA1, FUCA1, ACVR2B, TMBIM1, TALDO1, WBP1L, GAREM1, FAM149A, SETDB1, C14orf93, MLXIP, TFF1, ACP2,
ZBTB5, SKI, MIR124-1HG, ZNF592, DAPK1, ENTPD3, SLC37A1, RFX3, OGFOD2, BCL7B, HECTD4, GNB5, NDST2, DCUN1D2, FAXDC2, ZDHHC18, MTMR4, KLHL27, PLAGL2, ZNF629, ADCY8, GPX7, PHLPP1, MAGED1, ZBTB39,
NBAS, SLC61A1, NUDT4, NMB, USP20, SAXO6, EIF3F, MYCBP2, SASH1, ANXA11, ZNF282, PGM1, ZBED1, MCF2L, RPL13, ALX1, CUX1, ZNF124, TRAPPC6A, ADCK2, AGR2, PLCH1, CHD8, SLC9A8, PLCG2,
PHF20L1, DFFB, MON1B, COMMD4, PIK3R1, NPY1R, POLD2, SLC24A3, FUT2, ZBTB16, AMFR, MUL1, ITGBL1, RASA4, NRDC, NUP133, NPHP4, KMT5B, PDZD8, KIF1B, DNAH7, ZFP64, DNAJC16, PCK2, TAOK3,
PGR, UCHL1, IL22, PIP5K1B, TRAK2, MPZL1, ERCC5, PKD2, SETD5, STK26, MTCH2, ELF5, FBXL14, TCEA2, BCORL1, SLC7A8, NFKBIL1, SOX4, F11R, ME3, MPI, HGSNAT, POLDIP2, DSC2, RABGGTA,
CHST12, HOXD11, VPS4A, GP1BA, TRANK1, TMF1, WIPI1, WIPF2, RBM23, ARFGAP2, POP7, ANKRD26, NUCB2, ABHD18, NDUFS3, CSTPP1, MBOAT2, OSGIN2, ZNF430, MCM7, MEPCE, BAMBI, CD38, VCAN, KCTD7,
COCH, MYCL, STK24, HTR2B, PHTF1, CCL13, ATP7B, UBE4B, PIP4K2C, SRI, OSGIN1, PPIE, IQCE, PPM1D, UBOX5, HINFP, ZNF337, KYAT3, TERF2, ABCC4, FBXO42, MSANTD2, MALT1, AGO1, PMAIP1,
LRP8, PLCXD1, HDLBP, ALOX5, PSMD13, CA8, MPST, ZSCAN16, PRSS23, POMZP3, SIK2, LDAH, SLC35B1, ARHGEF2, PLTP, KMT2A, NFAT5, BFAR, MAN2A2, TAL1, NUDT18, USP14, DCP1A, C21orf91, FOXJ2,
CYFIP2, RPS6KA5, NCAN, SMARCA4, NKIRAS2, DNAJB12, SLC35E3, PLPP1, ELF4, NDUFA3, MAP3K8, THOC2, CNPY2, ZNF3, SETD1A, TBC1D2B, CRY2, ADGRG2, NDUFV1, TCN1, CST3, DHRS11, LCMT1, UPF3B, RBMX2,
LMF1, PRELP, LRBA, URGCP, DSPP

Decreased expression (306):
LRTM1 ITGB1 SPRY4 CMA1 UFM1 CD44 RAB11A GRPR EXT1 COL4A1 GJB4 KCNIP1 FGL2 DCHS1 EFCC1 CALML5 ALDH3B2 TAS2R3 ASCC3 TRA2B GDAP1 DCAF16 PLS3 MGST2 HIVEP3
SCN8A RIC3 UBE2K RAP1A RGS4 BPY2 CRHR2 MTRR CNBP CNTNAP2 CNPY3 ADGRB2 ACTR3 JPH2 NUDT15 DNAJB5 ITPRID2 ACTC1 CCNK FST RSPH6A TULP2 HK3 SLC16A2 FGF14
FAM163A CRYGA PSMD5 COL13A1 OR10J1 VNN2 GLP2R HNRNPA2B1 ADAM11 ARF3 NR5A2 GADD45A ASPHD1 AADAC TBX5 SERHL2 PDE11A CACNA2D1 SARDH EFNB1 METTL16 RBM39 B3GALT1 OLFML2A PAX1
ALLC ATG3 UNC93A LAMB4 NRAP CAPZA1 P2RY4 DSC1 SPRYD7 PAGE1 COL6A3 TTPA NALF1 VPS53 FCN2 FAM234B PPEF1 TFAP2A SLC8A1 S100A7 PPBPP2 NPC1L1 FOXF1 PTPRK TAAR3P
PANX1 USP27X FKBP1A GFRA4 PRR15L MCHR1 COQ6 UPB1 EIF4G2 ELOVL4 RPS6KA6 IFITM3 ADAMTS12 GPR31 ITGA1 XRCC2 KCNA1 MPZ H2BC14 TRPM3 SUN1 HNRNPH1 RHBDL1 CRABP2 CA5A
SRP9 RTN2 GABRB2 TES VIP PSG9 SLC22A11 KIRREL1 CLEC1A SSTR1 SSX7 LIMCH1 PDE5A GGT1 WNT16 TEX13A KLHL4 IFNA21 FRMPD1 TRIM3 NFKB2 SBNO2 CELSR1 EYA4 CCIN
L1CAM CDADC1 SSTR3 VASP OPN1SW REEP1 AGFG2 KRT32 ACVRL1 PTMA CATSPERG PXMP4 GLRA1 PNISR OR2C1 ABCC8 POU2F3 MAGEA1 TSN DDX5 TRHDE GNG12 NREP SLC2A4RG POU4F3
HAO2 PIP CER1 STAB2 HSD3B1 PTH2R SLC10A2 AKAP6 HOXA7 CA7 SUSD4 PMCHL1 SLC17A4 CPA4 NTNG1 BHMT SH3TC2 ICAM1 H1-4 KREMEN2 F8 KCNK3 ETNK2 LPAL2 WNT1
ALX4 SCARB2 CHRM3 TAF7L HOXA4 DDX47 ANKRD49 COL19A1 CD4 PLK2 ATXN3L SRY GPC5 RBFOX2 INSL3 BUB3 GPLD1 PPT1 ACTG2 HOXA2 RAPGEF5 PCDHGC3 FGF5 SLC6A7 TAS2R8
KRT38 APOBEC2 HNRNPK RIMS2 OR3A1 CACNA1E ARHGAP29 GRID2 ABLIM3 GPR22 ETS1 LRIT1 EMILIN2 LINC00939 LYZ JPH3 KRT33A PGK1 SKP1 CUL3 LHCGR LINC00474 CALML3 TCP10L3 SLC14A2
SV2B GALR3 GABRA4 ANGPT2 AZGP1P1 KRT31 KCTD12 TUB EIF2B1 GLOD4 CD164 DIO1 KRT35 ENSA GNRH2 ADH6 MYH15 OR6A2 AVPR2 JUNB ROGDI GSTA3 TH ALDH1B1 SDC3
COL4A2 NECTIN3 NES KDM6B GGTLC1 LGALS1 ZNF550 SRGN LTB4R CYP19A1 SREK1 SERPINB2 COTL1 PDE12 ABCD1 MUSK ST8SIA2 ADGRA2 GALNT8 LAPTM4A GTF2A1 IL11 SEZ6L ADGRL1 TAF1B
ESRRG GPR176 TTN EFHD2 CHRND INSL6
